Gene list: Striatum RNA M2 Module (Blue) PMID26900923
Species: Homo sapiens
Database: Enrichr library HDSigDB Human 2021
Study: PMID:26900923
Set type: gene signatures collected for Huntington's disease research
Resource: https://www.hdinhd.org/

Genes (1808):
ABCB9, ABCC1, ABCC10, ABCC12, ABCC4, ABCC6, ABCG1, ABHD14A, ABHD2, ABI1, ABI2, ABI3BP, ABL2, ABLIM2, ACAA1, ACAP3, ACAT2, ACBD4, ACE, ACLY, ACOX1, ACRBP, ACTA1, ACTG1, ACTL6B,
ACTN1, ACTN2, ACTN4, ACTR3, ACTR3B, ACVR1, ACVR1C, ACVRL1, ACY1, ADAM12, ADAM1A, ADAM1B, ADAM22, ADAM23, ADAMTS18, ADAMTS3, ADAT1, ADCK2, ADCY3, ADCY5, ADD1, ADGRA2, ADGRB1, ADGRB2, ADGRL1,
ADGRL4, ADORA2A, ADRA2C, ADSS2, AFF3, AGAP2, AGFG2, AGPAT1, AGTR1, AHCYL1, AHNAK, AJAP1, AJM1, AKAP1, AKAP5, AKAP8L, AKAP9, AKT2, AKTIP, ALCAM, ALG1, ALG1L2, AMH, AMPD2, AMPD3,
AMT, AMZ1, ANGEL2, ANKK1, ANKRD13B, ANKRD22, ANKRD33B, ANKRD35, ANKRD63, ANKS1B, ANO2, ANO3, ANO8, AOAH, AOC2, AP1AR, AP1G2, AP1S1, AP2B1, AP4M1, AP5S1, ARAP3, ARC, ARF3, ARFRP1,
ARG2, ARGLU1, ARHGAP10, ARHGAP18, ARHGAP20, ARHGAP27, ARHGAP32, ARHGAP33, ARHGAP40, ARHGEF15, ARHGEF17, ARHGEF2, ARHGEF39, ARHGEF4, ARHGEF9, ARID3B, ARID3C, ARL15, ARL3, ARL4D, ARL9, ARMC9, ARPC2, ARPP19, ARPP21,
ARR3, ARRB1, ARRDC4, ASB11, ASB2, ASPHD2, ASS1, ATAD2, ATF6, ATG13, ATG14, ATG9A, ATL2, ATOH8, ATP1A1, ATP1B3, ATP2B1, ATP2B2, ATP6V1C2, ATP8B2, ATXN1, ATXN7L2, AUTS2, AVPR2, B3GALT1,
B3GNT2, B4GALT2, B4GAT1, B9D2, BAALC, BAG5, BAHD1, BAIAP2, BAIAP2L2, BANK1, BAP1, BATF3, BAZ1A, BBS2, BBS9, BCAR3, BCCIP, BCL11B, BCR, BCS1L, BLVRB, BMP2, BMP6, BMP7, BNIP3,
BNIP5, BNIPL, BOP1, BORA, BRK1, BRMS1, BRWD1, BSPH1, BTBD19, BUB1B-PAK6, C1QTNF12, C2CD2L, C2CD4C, C4A, C4B, C4B_2, C8orf44-SGK3, CA11, CA12, CA9, CABP1, CABP4, CACNA1E, CACNA1H, CACNA2D3,
CACNB1, CACNB2, CACNB3, CACNG1, CACNG3, CACNG4, CALB1, CALCOCO1, CALM1, CALM2, CALM3, CALN1, CALY, CAMK1D, CAMK1G, CAMK2A, CAMK2B, CAMK2N1, CAMK4, CAMKK1, CAMKK2, CAMKV, CAP1, CAP2, CASP6,
CBR3, CBX6, CBX7, CCDC106, CCDC149, CCDC187, CCDC191, CCDC28B, CCDC80, CCDC88B, CCDC88C, CCDC92B, CCL25, CCM2, CCN1, CCND2, CCNF, CCNG2, CCNK, CCNO, CCNYL1, CCNYL2, CCNYL3, CCR6, CD4,
CD55, CD59, CD6, CD72, CDC25B, CDC34, CDC40, CDC42BPG, CDC42EP3, CDCP1, CDH4, CDH9, CDHR1, CDK10, CDK17, CDK19, CDK3, CDK4, CDK5R1, CDK5R2, CDK8, CDK9, CDKN1A, CEBPA, CEBPZ,
CELF1, CELF2, CELF3, CELF5, CELSR1, CEP126, CEP128, CEP63, CFAP20, CFAP300, CFAP92, CFB, CFP, CHAT, CHD4, CHGB, CHMP1B, CHMP3, CHN1, CHRDL2, CHRFAM7A, CHRM1, CHRM4, CHRNA7, CHRNB1,
CHST1, CHST15, CHST4, CHSY3, CIAO3, CIART, CINP, CIPC, CISH, CITED4, CKB, CLCA4, CLCN1, CLCN2, CLDN15, CLEC12A, CLEC12B, CLIP4, CLK4, CLPTM1, CLSPN, CLU, CNBP, CNKSR2, CNNM1,
CNNM4, CNPPD1, CNR1, CNST, CNTN4, CNTN5, CNTNAP1, CNTNAP3, CNTNAP3B, CNTNAP3C, COCH, COL11A2, COL20A1, COL6A4P1, COL6A4P2, COLGALT1, COPS7B, CORO2B, COX4I2, CPA4, CPLX2, CPNE2, CPNE5, CPSF3, CRABP2,
CRACDL, CREG2, CRIP2, CRISPLD1, CROCC, CRTC1, CRY2, CRYBG3, CRYM, CSAD, CSF1R, CSNK1G1, CSNK1G2, CSPG5, CST6, CTDNEP1, CTDSP2, CTDSPL, CTNNA1, CTNND2, CTTNBP2, CTXN1, CUTC, CWC22, CX3CL1,
CXADR, CXXC1, CYFIP2, CYLD, CYP27B1, CYP2A13, CYP2A6, CYP2A7, CYP2C23P, CYP2D6, CYP2D7, CYP2R1, CYP2T1P, CYP46A1, CYP8B1, CYREN, CYSTM1, DAB1, DAB2IP, DACH1, DAGLB, DAZ1, DAZ2, DAZ3, DAZ4,
DAZAP2, DAZL, DBN1, DBP, DCAF11, DCAF13, DCAF6, DCLK1, DCLK3, DCTN3, DDAH1, DDIT4L, DDN, DDOST, DDX11, DDX11L8, DDX12P, DDX55, DEGS2, DEK, DERL3, DGAT2, DGAT2L6, DGKB, DGKZ,
DGLUCY, DGUOK, DHDH, DHRS3, DHX32, DHX35, DIO2, DIPK1A, DIRAS2, DKC1, DKK2, DKK3, DLG2, DLG4, DLGAP2, DLGAP3, DLL1, DLX6, DMKN, DMTF1, DNAI4, DNAJC2, DNAJC7, DNAJC8, DNASE1L2,
DNMBP, DNMT3A, DNPEP, DOCK3, DOCK4, DOK3, DOK4, DONSON, DPF1, DPH1, DPY19L3, DRC11L, DRD1, DRD2, DRD5, DTNB, DTX3, DUSP1, DUSP12, DUSP13B, DUSP14, DUSP18, DUSP19, DUSP6, DUSP7,
DVL2, DYNLL1, DZIP1L, EBAG9, EBNA1BP2, ECE1, EEPD1, EFNA3, EFNB2, EFTUD2, EGFL8, EGR1, EGR2, EGR3, EGR4, EHBP1L1, ELAPOR1, ELAVL1, ELK1, ELL, ELMOD1, EMC3, EMC7, EMCN, EML5,
EMP2, ENO2, ENPP5, ENTPD1, ENTPD6, EPB41, EPB41L1, EPHA7, EPHA8, EPHX1, EPHX2, EPOP, EPOR, EPS15L1, EPS8L3, EPYC, ERBB2, ERBIN, ERC2, ERCC1, ERF, ERICH1, ERLIN1, ESAM, ESPN,
ESYT3, ETNK1, EXOSC10, EXT2, EXTL1, FADS1, FAM110B, FAM117A, FAM131A, FAM131B, FAM163B, FAM171A1, FAM184B, FAM222A, FAM234B, FAM241A, FAM76A, FAM78A, FANCB, FANCD2, FANCE, FARP2, FASTK, FBF1, FBLIM1,
FBLN5, FBXL16, FCHO1, FCRLA, FFAR3, FGF11, FGF14, FGF16, FGF17, FGF3, FGFR1OP2, FHIP2B, FHOD1, FIBCD1, FIG4, FKBP2, FKBP8, FLRT3, FMNL1, FN3K, FNBP1L, FNDC9, FOXG1, FOXN2, FOXO1,
FOXP1, FOXR2, FPGT, FPR1, FPR2, FPR3, FRAT1, FRAT2, FRMD7, FST, FSTL3, FXYD5, FZD3, GABBR1, GABPB1, GABRD, GALNT12, GALNT14, GAMT, GAR1, GAS2L2, GAS7, GASK1B, GATAD1, GATB,
GBA2, GCNT2, GEMIN4, GEMIN8, GET1, GFM2, GFUS, GFY, GGA2, GGA3, GIGYF1, GIPC2, GIT1, GLCCI1, GLCE, GLDC, GLI3, GLIS1, GLP2R, GLRX2, GLUL, GMEB1, GMEB2, GMPR, GNAL,
GNAO1, GNB2, GNB5, GNG7, GNL1, GNPAT, GNPTG, GOLM1, GP1BB, GPAT2, GPCPD1, GPD1, GPHN, GPM6B, GPR12, GPR139, GPR146, GPR155, GPR158, GPR26, GPR42, GPR52, GPR55, GPR6, GPR61,
GPR83, GPR88, GPS1, GPSM1, GPX6, GRAMD2A, GRIA3, GRID1, GRIK2, GRIK5, GRIN1, GRIN3B, GRIPAP1, GRM3, GRM5, GSDME, GSG1L, GSK3B, GSTM1, GSTM3, GSTM5, GTF2H2, GTF2H2C, GTF2H2C_2, GTF2H3,
GTF2IRD1, GTF3C1, GTPBP1, GUCA1B, GUCD1, GUCY1A1, GXYLT2, GZF1, GZMM, H2AZ2, HACD2, HACE1, HAS3, HBEGF, HDAC11, HEATR6, HEBP1, HECW2, HEMK1, HEXD, HEY1, HIC2, HIPK4, HIRIP3, HLA-DMA,
HMBS, HMGCL, HMGN1, HNRNPA1, HNRNPA1L2, HNRNPA1L3, HOMER1, HPCA, HPCAL4, HPS1, HRAS, HRH3, HRK, HSP90B1, HSP90B2P, HSPB8, HTR1B, HTR1D, HTR4, HTR6, HTT, HVCN1, ICAM5, ICE1, ID4,
IDO1, IER5, IER5L, IFI27, IFI27L1, IFI27L2, IFI30, IFITM1, IFITM2, IFITM3, IFRD2, IGBP1, IGBP1C, IGF2BP2, IGFBP4, IGFBP6, IGSF11, IGSF21, IGSF9, IGSF9B, IKZF3, IL10RA, IL17RC, IL20RA, IL2RB,
IL34, ILF3, ILRUN, IMMP2L, IMPG1, INF2, ING4, INHBA, INKA2, INPP4A, INPP5F, INPPL1, INSL5, INSL6, INSYN1, INTS6L, INTS7, IPPK, IQGAP2, IQGAP3, IQSEC2, IQUB, IRAK2, IRF8, ISM1,
ISYNA1, ITGA11, ITGA5, ITGA9, ITGB1BP1, ITM2C, ITPA, ITPKA, ITPR1, IVNS1ABP, JADE2, JAG1, JAKMIP1, JCAD, JMJD7-PLA2G4B, JOSD1, JPH1, JPH3, JPH4, JSRP1, JUNB, JUP, KALRN, KANK3, KARS1,
KASH5, KAT2A, KAZN, KBTBD11, KCNA4, KCNA5, KCNAB1, KCNB1, KCNB2, KCND2, KCNE5, KCNH3, KCNH4, KCNH5, KCNIP2, KCNIP3, KCNJ11, KCNJ14, KCNJ2, KCNJ4, KCNK1, KCNK2, KCNQ2, KCNQ5, KCNS2,
KCNT1, KCTD1, KCTD11, KCTD16, KCTD17, KCTD3, KDM3A, KDM4B, KHSRP, KIAA0232, KIAA0319, KIAA0753, KIAA1549L, KIAA1671, KIF17, KIF5C, KIRREL3, KIT, KLF16, KLF9, KLHL17, KLHL2, KLHL21, KRABD3, KREMEN1,
KRT10, KRT9, KRTCAP3, KYAT3, LAMA3, LAMB3, LAT, LDAH, LDB1, LETMD1, LGALS4, LIMCH1, LIMD2, LIN7B, LINGO3, LMO2, LMO7, LMTK2, LOXL1, LPAR2, LPCAT4, LRP4, LRRC1, LRRC10B, LRRC26,
LRRC32, LRRC3B, LRRC40, LRRC61, LRRK2, LSM14B, LTA4H, LYRM4, LYRM7, MACO1, MAF, MAFA, MALAT1, MAN1C1, MAN2A2, MAP2K7, MAP3K11, MAP3K12, MAP3K14, MAP3K3, MAP6D1, MAPK1, MAPK4, MAPK8IP1, MAPKAPK3,
MARCHF4, MARK2, MARVELD3, MAS1, MASP2, MAST3, MBD2, MBD4, MBD6, MBNL2, MBTD1, MBTPS1, MCF2L, MCFD2, MCHR1, MCM3AP, MCMDC2, MCRS1, MCTP1, MDFIC2, MDGA2, MDK, ME2, ME3, MED17,
MEI1, MEIS2, MELK, METTL17, METTL24, MFGE8, MGAT1, MGAT4B, MGAT5B, MIIP, MINK1, MIR208B, MIR212, MIR337, MIS18A, MKNK2, MKRN1, MKRN4P, MLF2, MLLT1, MLLT10, MLLT6, MMAA, MMD2, MMP17,
MMP21, MN1, MNMIP1, MOCOS, MOV10, MPP3, MPPE1, MPPED2, MPRIP, MPZ, MPZL3, MRAS, MRC2, MRTFA, MSANTD1, MSH5, MSL1, MSLNL, MSMO1, MSRA, MT1X, MT2A, MTA2, MTCH1, MTCL1,
MTMR12, MTPN, MTTP, MTX1, MXD1, MYBL2, MYBPC3, MYCN, MYH7, MYH7B, MYO18A, MYO1A, MYO1B, MYO3B, MYO5B, MYO5C, MYO7B, MYT1L, MZF1, N4BP3, NAA40, NAB2, NAIP, NAMPT, NANOS1,
NAP1L1, NAPA, NARS2, NAT14, NAXD, NCAN, NCDN, NCKAP1, NCKAP1L, NDEL1, NDFIP2, NDRG4, NDUFS3, NECAB1, NECAB2, NEDD4L, NEDD9, NEK2, NETO1, NETO2, NEU2, NEURL1, NEXN, NFATC2, NFX1,
NGEF, NHP2, NHSL2, NIBAN3, NIN, NIT2, NLGN1, NLRP10, NLRX1, NMNAT3, NMRK2, NNT, NOD2, NOL4L, NOLC1, NOMO1, NOMO2, NOMO3, NOX1, NOXRED1, NPAS2, NPAS4, NPHP4, NPHS1, NPL,
NPTN, NR1D1, NR2E1, NR4A1, NRARP, NRG2, NRG4, NRGN, NRN1L, NSG1, NSMAF, NSUN2, NTAQ1, NTRK3, NTSR2, NUB1, NUCB2, NUDT18, NUDT3, NUMB, NUP35, NUP88, NUPR1, NUS1, NXN,
OAF, OAZ3, ODAD3, ODC1, ODF4, OPRD1, OR2Y1, ORC4, OSBP2, OSBPL8, OSCAR, OTUB2, OTUD7A, OTULIN, OTULINL, OVCA2, OXGR1, P2RX6, P3H1, P3H3, P4HA1, PACS1, PAGR1, PAK6, PAN2,
PANK2, PAPLN, PAPSS2, PARD3, PARD6B, PARD6G, PARP6, PARS2, PATZ1, PBX2, PCDHB5, PCDHGA6, PCED1B, PCIF1, PCMTD1, PCMTD2, PCP4, PCP4L1, PCSK2, PCSK9, PDE10A, PDE1B, PDE1C, PDE2A, PDE7B,
PDE8A, PDE8B, PDIA2, PDIA5, PDPK1, PDPK2P, PDXK, PDYN, PDZD2, PDZD4, PELI2, PENK, PER1, PER3, PERM1, PEX12, PFDN2, PFKP, PGAM2, PGBD5, PGM1, PGR, PGRMC2, PHACTR1, PHACTR3,
PHC2, PHEX, PHF24, PHYHIP, PIANP, PIAS1, PIK3C2B, PIK3R4, PIN1, PIP4K2B, PIP5K1A, PIPOX, PITPNB, PITPNM2, PITPNM3, PIWIL2, PIWIL4, PJA2, PKHD1, PKHD1L1, PKIG, PKNOX1, PKNOX2, PLA2G12A, PLA2G4B,
PLB1, PLCB1, PLCB2, PLCXD1, PLD2, PLD3, PLD5, PLEKHA5, PLEKHA6, PLEKHG4, PLEKHG5, PLEKHN1, PLK1, PLK2, PLK5, PLPP3, PLPPR4, PLVAP, PLXNA2, PLXND1, PMEPA1, PML, PNPLA1, POFUT4, POLDIP3,
POP1, POP5, PORCN, POU3F1, POU3F3, POU6F1, PPA2, PPARGC1B, PPFIA4, PPM1D, PPM1F, PPP1CA, PPP1CC, PPP1R12C, PPP1R15A, PPP1R16B, PPP1R1A, PPP1R1B, PPP1R2, PPP1R2B, PPP1R2P1, PPP1R37, PPP1R7, PPP1R9A, PPP1R9B,
PPP2R2A, PPP2R2C, PPP2R5A, PPP2R5D, PPP3CA, PPP3R1, PPP4R1, PPP4R4, PPP6R1, PPTC7, PRADC1, PRDX6, PREX1, PRIMA1, PRKCB, PRKCE, PRKCG, PRKCH, PRKCI, PRKCZ, PRKD1, PRMT8, PRODH, PROX2, PROZ,
PRRT2, PRRT3, PRSS33, PRSS41, PRX, PSD, PTCD1, PTCH2, PTGES3L, PTGIS, PTH2, PTHLH, PTK2B, PTK6, PTK7, PTMS, PTP4A2, PTPMT1, PTPN12, PTPN5, PTPN7, PTPRVP, PTRHD1, PTTG1IP, PWWP2A,
PWWP2B, PXDN, PXYLP1, RAB15, RAB35, RAB36, RAB40A, RAB40AL, RAB40B, RAB40C, RABGGTA, RABL6, RAD54B, RADIL, RALGAPA2, RALGPS2, RALY, RAMP1, RAP1GAP, RAPGEF2, RARB, RARG, RASD2, RASGEF1A, RASGEF1B,
RASGEF1C, RASGRP1, RASGRP2, RASGRP4, RASL10A, RASL10B, RASL11B, RBBP7, RBCK1, RBFOX1, RBFOX3, RBM34, RBP4, RCAN1, RCC2, RCE1, RCN1, RECQL5, REM2, RERG, RETREG2, RFC5, RFNG, RFWD3, RFX1,
RFX2, RFX4, RGS10, RGS11, RGS12, RGS14, RGS2, RGS20, RGS4, RGS7BP, RGS9, RHBDL3, RHOBTB2, RHOT2, RIC8B, RILP, RILPL1, RILPL2, RIN1, RING1, RIOX1, RMND5B, RNF103, RNF103-CHMP3, RNF112,
RNF144A, RNF145, RNF149, RNF150, RNF166, RNF169, RNF185, RNF207, RNF34, RNF44, RNF7, RNF8, RNFT2, RNGTT, ROBO3, ROR1, RPH3AL, RPL31, RPL3L, RPS6KA2, RPS6KA4, RPS6KA5, RPS6KL1, RPUSD1, RRAGD,
RRAS, RRP1B, RSPO1, RTL1, RUNDC1, RUNDC3A, RXRB, RXRG, RYR1, RYR2, RYR3, S100A10, S100A3, S100PBP, S1PR1, S1PR2, SACK1D, SAMD1, SBDS, SBK1, SBK3, SBNO1, SBSN, SCAMP1, SCARA3,
SCARB1, SCMH1, SCN2B, SCN4B, SCRG1, SCRN1, SCUBE3, SDCBP, SDCBP2, SDR9C7, SEC14L1, SEC14L2, SEC14L3, SELENOI, SEMA5B, SENP2, SENP3, SEPTIN11, SEPTIN5, SEPTIN7, SERPINA9, SERPINB1, SERPINF2, SERTAD1, SESN1,
SETD1A, SEZ6, SFI1, SFN, SFXN1, SFXN3, SFXN4, SGK3, SGSM2, SH2D5, SH3BGRL3, SH3BP1, SH3GL3, SH3PXD2A, SH3RF2, SHB, SHC2, SHCBP1L, SHF, SHFL, SHISA2, SHISA7, SHISA9, SHKBP1, SIK1,
SIK3, SIPA1L1, SIPA1L3, SIRT7, SKI, SLC16A6, SLC16A8, SLC17A8, SLC1A2, SLC1A3, SLC1A5, SLC22A23, SLC22A3, SLC23A3, SLC24A4, SLC25A23, SLC25A25, SLC25A33, SLC25A34, SLC26A5, SLC27A3, SLC27A5, SLC28A1, SLC29A1, SLC30A1,
SLC30A2, SLC35B4, SLC35D3, SLC35F3, SLC37A4, SLC38A8, SLC39A2, SLC39A5, SLC41A1, SLC47A1, SLC47A2, SLC4A11, SLC4A4, SLC5A4, SLC5A7, SLC68A1, SLC6A6, SLC7A2, SLC7A4, SLC8A2, SLC8A3, SLC9A1, SLC9A2, SLC9A5, SLCO1C1,
SLCO2B1, SLIT3, SLITRK2, SLK, SLMAP, SLX1A, SLX1B, SMAD3, SMAP2, SMARCC1, SMARCD1, SMARCD3, SMG5, SMG9, SMIM35, SMPD3, SMURF1, SMYD5, SNCA, SNN, SNPH, SNTB2, SNTG2, SNW1, SNX25,
SOCS2, SOCS5, SOCS7, SOHLH1, SORBS1, SORBS2, SORCS2, SORCS3, SORT1, SOWAHA, SPATA13, SPATA21, SPATA2L, SPCS3, SPEG, SPEM1, SPG21, SPINT1, SPMAP2, SPNS1, SPOCK3, SPRR1A, SPRR1B, SPRY2, SREBF2,
SRF, SRM, SRMS, SRPK1, SRPX, SRRM1, SRRT, SRSF7, SRSF9, SSBP3, SSBP4, SSC5D, SSTR5, ST3GAL2, ST3GAL5, ST6GALNAC2, ST8SIA2, ST8SIA3, STAC3, STARD10, STARD8, STC1, STIM2, STK26, STK32A,
STK32C, STOX1, STRA6LP, STRN, STRN4, SULT2A1, SUN2, SVIL, SWAP70, SYCP2, SYNE1, SYNE4, SYNPO, SYNPR, SYT10, SYT12, SYT16, SYT6, SYTL5, TACC1, TACR1, TAF1C, TAF4, TAFA5, TAGLN,
TAMALIN, TARS2, TBC1D10C, TBC1D2, TBC1D20, TBC1D2B, TBC1D30, TBC1D8, TBCE, TCAF1, TCF7, TCTN1, TDRD7, TEAD3, TEF, TENT2, TESC, TFDP1, TFDP3, TFR2, TGFA, TGFBR3L, TH, THAP1, THBS3,
THEM6, THG1L, THSD4, THSD7A, TIAM2, TIGD3, TIMM44, TIPE1, TLE1, TLE6, TLK1, TLNRD1, TM6SF2, TMC4, TMC8, TMEM109, TMEM114, TMEM116, TMEM120B, TMEM121B, TMEM131L, TMEM132A, TMEM132B, TMEM138, TMEM143,
TMEM14A, TMEM191B, TMEM191C, TMEM200B, TMEM201, TMEM231, TMEM263, TMEM269, TMEM38A, TMEM44, TMEM47, TMEM50B, TMEM94, TMOD1, TMPRSS4, TMPRSS6, TMPRSS9, TNFRSF19, TNFRSF25, TNFRSF4, TNS1, TOM1L1, TOMM20, TOMM70, TOP3B,
TPCN1, TPM1, TPM2, TPO, TPP1, TPPP, TPST1, TPST2, TRAF5, TRAIP, TRANK1, TRAPPC12, TRAT1, TRIB3, TRIM11, TRIM46, TRIM72, TRIM9, TRIP6, TRIT1, TRMT61A, TRMT9B, TRPC6, TSBP1, TSC1,
TSPAN7, TSPYL2, TSPYL5, TTC22, TTC4, TTC7A, TTC8, TTC9, TTL, TTLL11, TTLL3, TTYH1, TTYH3, TUBA4A, TUSC3, TUT1, TXNL4B, TYRO3, U2AF1L4, U2AF2, UBE2G2, UBE2I, UBE2Q2, UBE4B, UBL3,
UBP1, UBQLN4, UBR7, UBTF, UBXN11, ULK3, UNC13A, UPB1, UPF1, USP2, USP21, USP28, USP5, UTS2, UVRAG, UXS1, VAT1L, VIPR1, VPS16, VPS26B, VPS37B, VPS52, VRK1, VRTN, VSIG2,
VTCN1, VTI1B, VWA7, WDR13, WDR54, WFIKKN1, WFS1, WHR1, WIPF3, WNK4, WNT7A, WNT8B, WSB2, WSCD2, XKR8, XKRX, XRRA1, YAP1, YPEL2, YPEL5, ZBED3, ZBTB10, ZBTB12, ZBTB17, ZBTB46,
ZBTB48, ZBTB49, ZBTB8A, ZCWPW1, ZDHHC13, ZDHHC18, ZEB1, ZFP1, ZFP36L1, ZFPM1, ZFYVE28, ZGLP1, ZMYM3, ZMYND10, ZMYND8, ZNF180, ZNF354A, ZNF354B, ZNF365, ZNF385B, ZNF467, ZNF532, ZNF574, ZNF653, ZNF706,
ZNF710, ZNF76, ZNFX1, ZNRF1, ZNRF3, ZP1, ZSWIM5, ZSWIM6
